# Markers Present In L6a Car12 Glutamatergic Neurons PMID26727548

Organism: Mus musculus
Source: Enrichr library HDSigDB Mouse 2021
Set type: gene signatures collected for Huntington's disease research
Resource: https://www.hdinhd.org/

Genes (12):
Acvr1c, Anxa11, C1ql3, Cd7, Cited1, Disp3, Inhba, Lipg, Nnat, Penk, Pter, Sorcs3

Study: PMID:26727548
